# METTL14

Organism: Homo sapiens
Source: CM4AI KOLF21J CRISPRi Gene Perturbation Atlas, Harmonizome

Up-regulated genes (243):
CRHBP, DNMT3L, NOP10, GUCY1A2, ASGR2, RBM14, GYS2, DRD2, DLX3, TMEM94, SPATA22, SPIB, DIPK2B, GAPDHS, OR5B12, NR1D1, POPDC2, CLDN14, OR51B2, CRYGA, POTEJ, YWHAH, KCNK4, MCHR2, ACP4,
POLR3D, CMPK2, ALPG, SLITRK5, ZFYVE27, DUSP8, CLEC5A, R3HDML, FAM227A, SAMD5, AVPR1A, KCNN4, POLR1A, OR2L5, LHCGR, UBE2NL, OR2A25, SPATA31G1, RHOB, SUN3, ADH1B, KBTBD8, TLDC2, PPIL6, SERPINB11,
WNT16, APOBEC3H, POLR2I, ACSS3, ITGAD, FCGRT, CDH5, AGPAT1, DHRS9, ETV5, ARHGAP42, FNDC8, NT5C, CYP26C1, IL1R1, PWP2, BIRC3, BAMBI, SLITRK1, FGF6, RGCC, CYP39A1, WNT9B, THAP12, IL24,
SHCBP1L, CLEC4G, ACSL4, IRAG2, CLEC18B, GABRR1, SYCE2, FDX1, GP2, CYFIP2, NUDT18, HNF4A, MYOCOS, MAP1S, IRX4, ITGB7, ACOX2, PIGC, ASB2, MSH6, HEPHL1, SPINK8, PTPN7, DCN, SLX1B,
RAB3C, GOLGA8T, FAM171A1, LYRM4, TEKT3, EXTL1, REST, PCDHA7, DNASE1L2, FGFR1OP2, SNAI2, KNG1, ACTL10, NKX6-2, RMC1, SIDT1, TM4SF19, C6orf120, SLC45A2, TNFRSF6B, SLFN12L, FAM163B, SLC30A4, VXN, WDFY3,
LVRN, PRSS22, CIB4, GCLC, DEFB106B, SMIM12, NMBR, COMMD6, HUS1B, FAM237A, ZC2HC1B, KLK3, OR2AG1, INTS3, COA6, MTFP1, C20orf202, CLEC2A, HYDIN, NUCLEOLIN, KEAP1, ZC2HC1A, ARHGAP26, CATSPERZ, PTK6,
DDTL, ZNF705D, ZNF703, LYPD5, NMUR1, XRCC2, KLF5, MYH6, TTBK1, DES, OASL, CHMP6, CCDC85B, NUPR1, CTXND1, RGS11, ATP6V0D2, GPR26, IZUMO1R, TINAG, ATP8B1, IL12A, ISL2, PRR18, EPHB3,
C9orf152, C1QTNF8, SLC20A2, GP1BB, LITAFD, KCNRG, EIF5, MARVELD3, C3AR1, ALOX15, LYL1, THPO, FMO5, YAE1, TREH, WLS, DEFB131B, C7orf33, OXER1, RIOK1, MYH7B, ZNF660-ZNF197, NFE2, SLC22A11, ZMYND10,
CRH, LY96, DENND3, PCDHB13, DYNLRB2, TBX3, TRMT2A, F2, PDIA2, SAXO3, TDRD10, ANGPTL5, CD8A, AR, LY6S, MED1, PCDHGB4, SUDS3, ZNF106, ADAM2, C12orf60, IL27RA, NLRP3, HTR1B, TMIE,
RGPD3, KCNA6, MATCAP2, PABPC1, DBH, GBP6, TRIML1, LRRD1, CELA2A, CSF1R, FTSJ3, CACNA1C, CYP2A6, ACKR5, ICAM5, PFKP, PTPN20, COA4
